Organism: Homo sapiens
Source: BioGRID ORCS
Library: Avana (CRISPRn, knockout, Cas9)
Format: Pool, negative selection
Genes scored: 17670
Analysis: CERES
Hit criterion: Score.2 (FDR) < 0.05
Study: Meyers RM (2017), PMID 29083409

Hits (2293):
RAN, POLR2L, PSMB3, AIRIM, SARS1, YRDC, SNRPF, CCT3, TBC1D3C, SNRNP200, TXNL4A, RPS9, BUB3, CHAF1B, DBR1, RPL12, SNRPD1, POLR1C, SS18L2, MASTL, PSMA3, YARS1, MYC, EIF2S1, EEF2,
PSMA6, ATP6V0C, FARSB, SNAPC1, RPL18, NCBP2, PDRG1, PSMA1, UTP4, LSM2, RACK1, FAU, RPL4, UTP15, RPS29, KPNB1, PSMB5, ETF1, SMU1, ATP6V1F, RFC3, CDK7, POLR2A, DPAGT1, RPL23,
WDR82, PCNA, DONSON, RPL9, BUD31, MAK16, RBM22, SF3A1, PLK1, PSMD7, CDC16, CDC45, MAD2L2, GINS2, ANKLE2, XAB2, RPS20, NIP7, WDR43, DDB1, VPS25, KIF11, RRM2, RUVBL2, WDR77,
PRELID1, ZMAT2, TCP1, SOD1, PAFAH1B1, GUK1, POLR2I, WEE1, SNRPB, PRPF19, THAP1, LYRM4, ATP6V1B2, CLNS1A, CDC123, RNGTT, RPL37, TARS1, EIF2B3, RPS11, POLR2J, TRMT112, COPG1, NCAPG, SBDS,
VCP, TOP2A, XRCC6, LONP1, PSMD14, GEMIN5, PSMA2, TIMM10, ESPL1, SNRPA1, RUVBL1, SRSF2, POLR3H, PDCD2, DDX49, CCT4, RPS13, PHF5A, H3C15, TIMELESS, POLR3A, POLR2B, NEDD8, CARS1, RPL24,
NEDD1, PPWD1, DYNLRB1, CDCA8, POLR3B, LUC7L3, RPP21, RFC2, SNRPD2, UBL5, INTS11, DNAJC17, MED30, RPA1, CENPW, RPL11, DHX37, NCAPG2, CDK1, POLR1A, OSGEP, SNRNP25, SF3B5, COPA, LRR1,
MCM7, PPP1R12A, GINS1, RAE1, AARS1, COPB2, PCBP2, RPS6, SRP14, PELP1, CHMP6, ECT2, CDC23, PFDN2, COPS6, SMC2, RPL10A, ATP6V1A, WDR18, KARS1, RRM1, ALG11, POLR2E, ATP6V0B, DDX10,
SLU7, XPO1, EPRS1, NOL10, DDX55, POLR3K, POP5, CHEK1, COPB1, CTCF, SF3B3, POLE, SF1, POLE2, HNRNPK, MIS18A, ANAPC11, SDE2, AURKA, GTF3A, AFG2B, NUP93, TRAPPC1, PUF60, RNPC3,
POLD3, HDAC3, RPL19, CHMP2A, RPLP0, PSMB4, UBTF, PSMG4, ZPR1, SAE1, GRB2, NSF, NUDT21, BUB1B, TOMM22, MED8, MTBP, PMPCA, KIF23, POLR2C, SPC24, CPSF4, YARS2, TRNT1, GPN1,
RPL8, PRPF8, SSU72, MCM5, NARS1, DUT, ELOB, CDC20, SNU13, RPLP2, XRN2, SF3B4, RPL27, USP36, PWP2, PSMB6, CDC27, PSMA7, PRPF38A, RCC1, SPOUT1, TXN, SRBD1, DYNC1I2, CAPZB,
SYS1, WDR75, HSPA9, TPX2, SLC39A7, HYOU1, RABGGTA, TRAPPC3, RPS15A, SNAPC3, CDC5L, URB1, PRPF31, MED11, U2AF2, RBM25, EIF3A, WBP11, SNRPE, DCTN5, RPL3, NCAPD3, GPN2, CIAO3, ROMO1,
ARMC7, DDX54, POLR2D, CNOT3, ACTL6A, UBE2M, MMS22L, CDC7, RPL5, YJU2, PRC1, CFAP298, TSR1, ALDOA, HNRNPH1, EIF1AD, ATP1A1, MCM2, PRPF6, SNW1, CIAO1, METTL16, RSL24D1, DPH3, RABGGTB,
SNAPC5, NAA50, SFPQ, RPL14, ELP5, COPS5, AURKB, GSPT1, SEC13, QARS1, WDR74, ISCU, RRP12, ACTR1A, PHB2, ATP2A2, RACGAP1, DTL, WDR1, GTPBP4, PGD, GRWD1, PSMD4, CHD4, NFS1,
ZMAT5, NUP43, TAF6, CENATAC, RPL32, PAM16, LSM8, BIRC5, POLD1, TBC1D3H, PRMT1, IARS1, TBCA, CENPK, CCNA2, HSPA5, PSMA5, ARL2, SNRNP35, GGPS1, CSTF1, CSNK2B, DHDDS, WDR55, HEATR1,
GTF2A2, TRIAP1, NUP205, ANAPC4, MCM4, TRRAP, ACTR2, CENPN, ATP6V1G1, UBR4, RPL7, DAD1, VHL, MARS2, INTS9, SF3A2, RPS14, RBM39, TINF2, RPL17, EIF4A1, RPAIN, CRCP, SRSF3, SUPT6H,
NOC4L, LTO1, MTOR, RPN2, BRF2, DNAJC11, CWC22, EIF5, DTYMK, PKM, NCAPH2, EMC3, EIF3E, ECD, PDCD11, RPL13, ORC6, NHLRC2, CUL1, SEC61A1, PSMA4, SRSF7, MCM6, METTL14, RPN1,
PRPF38B, NOL9, SMC4, DDX56, BUD23, ELL, RPL18A, ELP3, NDC80, FBL, SF3B2, EIF3G, KCMF1, MVK, NOP9, USP5, DHPS, TUBB, NOP10, HSPE1, PRMT5, RNMT, MRTO4, YPEL5, ZNHIT2,
RPS27A, NAE1, RPS28, CTPS1, WDR12, EIF3I, TAF1C, UTP20, HAUS5, ERCC2, HAUS1, FDXR, GTF2B, RPAP1, TAMM41, MRPL21, RPP30, PKMYT1, NOP2, NELFB, EIF3M, ALG14, PPP4C, MTREX, TUT1,
DHX33, NUS1, SRP54, INTS3, AK6, PAK1IP1, DYNC1H1, DDX41, CDIPT, MIS18BP1, IARS2, NOP56, NUP85, NUP133, NOP16, TUBGCP2, CIAO2B, NACA, MDN1, NCBP1, PFDN6, SF3B1, RPA2, RPL31, DHX15,
CRNKL1, THOC7, CPSF2, FCF1, MRPL57, CINP, SNRPG, IMP3, CDT1, RPL15, ELP6, MNAT1, RPS16, HARS1, POLR3F, WDHD1, RPS25, HINFP, EIF3CL, MTPAP, NMD3, GTF2E1, RPS3, SNAPC2, CLP1,
RPL27A, RPS8, UPF2, PMPCB, WNK1, DDX24, ZBTB11, RAD51D, DDX42, SNRNP70, EIF2B2, GET1, NAPG, RPL26, EIF3D, RPL23A, LETM1, RBM48, SENP6, ELAC2, CCT2, NUF2, SCFD1, PCBP1, U2AF1,
RBM28, ELP1, CRKL, SYMPK, WDR5, SAP18, NOP58, MED26, EIF4A3, GPN3, RTCB, IMP4, CSE1L, DDX47, NOP14, PPP1R8, PMF1, UBE2N, DHX8, RANGAP1, RFT1, SRSF11, MOCS3, DCTN2, TNPO3,
CHMP4B, PPP1R2, RPL38, GINS4, TBCB, RBBP5, COG3, RPS17, METTL3, UFD1, PPA1, GRPEL1, NAPA, GINS3, RPS19, NOC3L, NRF1, VARS1, IK, URM1, NIFK, EXOSC8, CDC40, ALG2, TPI1,
BORA, CDC42, EIF6, ISY1, HNRNPC, NUTF2, TRAPPC4, CHERP, TOMM40, ARIH1, TERF2, BYSL, EXOSC10, GARS1, BRIX1, MSTO1, VMA22, TUBG1, TTC27, DDX11, KTI12, GMPS, RBM14, MMS19, PHB1,
EIF2B4, NRBP1, SNRNP27, YKT6, KRR1, PSMB2, SPC25, WARS1, KIN, FEN1, RBBP8, POLR1B, SUPV3L1, LSM7, PFDN1, RSL1D1, ERH, PSMD1, CDK9, FBXO5, TTI1, EP400, WDR3, RPS24, SMNDC1,
SYF2, RPL7A, CTU2, ZCRB1, GEMIN6, SHQ1, RRS1, CFLAR, RPS12, SART3, PES1, TONSL, SF3A3, BMS1, RPS23, RPL6, MARS1, CKAP5, PSMC3, OIP5, ANAPC1, SMC3, RPE, IPO11, PPP1R15B,
MED4, MRPL33, TRAPPC8, SMG1, PPP1R11, RPS5, POLR1H, TARS2, CUL2, SCAP, PSMC5, UBE2L3, RPP40, TUBGCP4, CCNH, NVL, PSMD13, SON, PRELID3B, LSM3, FNTB, RPA3, PRPF3, SRP72, RBM19,
FOXD4, SNRPD3, PSMC6, DCTN6, RAD9A, ANAPC2, PRIM1, EXOSC6, CDC6, SBNO1, RPS3A, CPSF1, NLE1, COPZ1, EMC1, PSMD3, UBE2I, RPL37A, ANAPC15, TANGO6, ILF3, ZNF830, TOP3A, THOC1, CIAPIN1,
KAT8, WDR7, RPP14, COPS3, BANF1, CENPA, RMP64, CLTC, SACM1L, LSM6, DMAP1, TRAPPC11, CEP43, USPL1, UTP3, SOD2, PIK3C3, BDP1, GAPDH, MED1, HMGCS1, GET3, SNRPC, PELO, MRPL10,
XRCC2, NAT10, CMIP, KANSL3, SASS6, CTNNBL1, PCID2, AHCTF1, ICE2, THOC5, PHAX, NDOR1, SAP30BP, XRCC3, RFC5, PAXBP1, TARDBP, SMARCB1, RPL35, MAD2L1, SNRPB2, NAA15, TBL3, ACTR6, NPLOC4,
CHCHD4, MED17, GNB1L, CPSF3, CHMP3, SMN2, EBNA1BP2, HYPK, COG2, PTPN23, RPAP2, AFG2A, ALG1, MRPL43, IPO7, ACTR10, PSMD2, MED6, FERMT2, GTF2H4, MAT2A, ITGAV, IPO13, MRPL18, RPL36,
CHAF1A, ATP6V1E1, UBA2, POLR2K, DDX23, COPE, RARS2, MRPS21, ENO1, EIF3B, SEM1, MRPL49, HNRNPM, TGS1, NOL6, NRDE2, TOE1, RIOK1, DIS3, SLC7A6OS, XRN1, PYROXD1, PSMC2, TUBGCP5, RBBP4,
DNAAF10, METAP2, COPS4, RBM17, EEF1A1, TUBA1C, TTI2, ESF1, YBX1, SNF8, PPP2R3C, POLR2F, RRN3, MRGBP, ANAPC5, RPLP1, VPS18, DARS1, CMTR1, NUBP2, BRF1, NSA2, ADAT2, KIF18A, PPAN,
H2BC11, RPS18, RPL34, TOP1, NXF1, TIMM13, PGS1, NHP2, POLR2G, PLK4, CACTIN, LAMTOR4, EXOSC4, TBCD, PTPN11, RRP1, TPR, UBA3, IPO9, RAD21, VPS41, THOC3, CDC73, WWTR1, U2SURP,
PCF11, EIF4E, TEN1, HARS2, TTC4, AFG3L2, INTS5, PI4KA, INTS1, STX5, CDC37, KRI1, SRSF1, SNAP23, CRLS1, POLA2, ANAPC13, UPF1, LENG8, ILF2, FXN, UBE2H, PRPF4, SEPSECS, EWSR1,
TICRR, PNPT1, SSRP1, CDCA5, HNRNPU, ATP5ME, SMG6, VIRMA, ZNF207, ATP5F1E, AQR, LARS1, FMC1-LUC7L2, TRAIP, PABPN1, RPS15, PPP1R7, ACTB, PSMD6, PPIL4, DR1, GNL2, NOB1, SKP1, PPP1R10,
PDAP1, SUPT5H, POLR1E, NSMCE1, TSLIG3B, DENR, RBM8A, TP53RK, HIRA, LSG1, NUP62, EFTUD2, TAF8, TPT1, MVD, CMPK1, ZC3H8, PSMC1, TXNL4B, ZBTB35, ARMC5, SRRM1, ATF4, EEF1G, RTF2,
DSN1, STRAP, MCM3AP, INTS6, GTF2A1, MRPL39, INTS4, MLST8, ANKRD20A2P, GMPPB, DDOST, RMND5A, DDX18, TOMM20, MED18, MED9, OR4F4, HSCB, RPF1, RAD51, DNAJA3, ACO2, EMC7, NDUFAB1, EIF3H,
HSPD1, NUP214, METTL1, CCT8, EIF3F, TAF1B, CCT5, CCDC174, CFL1, PRKRIP1, EEFSEC, CEBPZ, EIF2B1, SUPT16H, EIF5A, ADSL, CNIH4, USP8, ACTR8, ARCN1, OSTC, ARPC4, PPP2R1A, MFAP1, EXOSC2,
MRPS6, TAF7, WDR70, INCENP, THG1L, FARS2, TMED2, RPF2, DCTN3, HAUS4, TBCC, TMED7, ABCE1, TFIP11, NUP160, ATP5F1C, ARFRP1, TAF5, SUCO, MRPS22, RPTOR, MRPL4, PPIH, PSMB7, SEC61G,
SRFBP1, VPS33A, NCAPH, BANP, GBF1, MRPL53, CENPP, PSMG2, MPHOSPH10, PRORP, TMEM258, WTAP, ANKRD49, RPS2, MRPS16, ELP2, PSMD11, POTEG, NOP53, POLR3C, VPS35, POLR2H, SKA3, SNUPN, TMA16,
DDX51, HMGCR, CDK11A, MED22, PTCD3, VPS13D, YJU2B, AHCY, UTP18, C19orf53, TUBB8, CTDP1, ST20-MTHFS, NFYB, AQP7, LTV1, HJURP, EIF2B5, MCM3, LRPPRC, GLRX5, EXOSC5, GTF3C1, DDX20, PLRG1,
TUBGCP3, NFE2L2, METAP1, TOPBP1, PRPF40A, LAMTOR2, TSEN54, URI1, DOLK, ESS2, DDX5, CCNB1, SETD1A, REV3L, IMPDH2, ATP5F1D, MRPL16, MRPS14, KCTD10, VPS28, ABCF1, GTF3C6, GPI, ATP5F1B, AP2S1,
ZNHIT3, CHMP1A, GPS1, SGO1, RPS7, MRPL38, RAC1, SMG5, GFER, PWP1, PPARGC1B, MRPS34, ZNF559, SLC7A5, SEH1L, EFL1, ARGLU1, EARS2, UFM1, SNRNP40, AKIRIN2, GGTLC2, DDX27, MED7, DDX1,
TIMM44, PGAM1, MRPL34, YEATS2, UBIAD1, COPS8, AARS2, GNL3, SUGP1, MED28, COASY, SIN3A, ARPC3, CENPH, DDX59, MRPS11, CENPT, MRPS24, POLR3E, ERCC3, UQCRH, PSMG3, PREB, KDM8, COG4,
RGPD6, TLN1, POLR3D, COX7C, SOS1, RRP7A, VPS51, SNAPC4, GFM1, CCNK, KRAS, SPRTN, CCAR1, LSM4, RRP15, MRPS23, NCAPD2, EIF4G2, POLD2, THAP11, MRPL12, SPDL1, PDCD7, TEAD1, MRPL15,
RTTN, WDR26, CHMP5, RAB6A, PSTK, SF3B6, HECTD1, SKIC8, UBA5, PPIL2, HSPE1-MOB4, CYCS, HEMK2, LAMTOR3, BCL2L1, RARS1, OST4, MTG2, ZNF574, EAF1, ARF4, MAEA, RNPS1, WDR25, CDAN1,
HAUS6, NUBP1, MRPL45, MED21, NOL12, ZBTB17, ATP5MF, KRABD5, PLA2G10, UBC, NFYC, UROD, SPCS3, ZNF676, TAPT1, HSP90B1, PTPMT1, MRPL9, NAA25, BCAR1, MRPS5, MRPL41, XPO5, PTPA, ATP6V1D,
DDX6, POLR1F, RCC1L, CHORDC1, JAZF1, RTRAF, HAUS3, ARHGEF7, MIPEP, MRPL20, NELFA, RANBP1, INTS7, MRPL14, ATR, SDAD1, PNKP, RPS21, PAF1, CCDC86, FAM86B1, IDH3A, ISCA2, GOLGA6A, ZNG1B,
SEC63, TAF10, NBAS, TCOF1, RIC1, GTF2E2, KDSR, NUP98, ATP6V1H, CTR9, CCDC59, NUDC, CDH2, TMX2, POLR1G, PFDN4, MRE11, SLC35B1, GTF3C5, CDK2, XRCC5, RPL7L1, POP7, LARS2, COPS2,
GOSR2, RNF4, DNAJC8, TSPYL5, SKA1, RAD51C, NUP54, ZNF236, ATP5F1A, TSG101, RPL28, EXOSC7, TTK, AGAP6, AAMP, RAD17, RBBP6, NUP155, GOLGA8K, LSM5, VARS2, IFITM3, NUP88, DNM2, PPP6C,
RBMXL1, NDUFS5, DPM2, NUCB1, HNRNPL, GMNN, LIN54, TSEN34, RPSA, GTF2H2C, MFN2, SRCAP, UBA52, RTEL1, RIOK2, SRP68, SRP19, NAA35, SART1, MAGOH, CHTF8, MEPCE, KDM2A, C19orf25, TRAPPC5,
MRPS12, SLC25A26, EIF4B, COA7, RNH1, WDR4, BCAS2, ZNF492, TRPM7, ZFP36L1, INS, TELO2, STIL, SMARCA5, GEMIN4, CSTF3, ATP5PB, TIPIN, NKAPD1, ILK, SPCS2, FARSA, MRPS7, MBTPS1, VMP1,
DBF4, KAT5, GTF2H1, TIMM9, H3C13, ORC3, AASDHPPT, NOC2L, VMA12, MYBBP1A, RMI1, ALG8, DIMT1, RPIA, TRIP13, MRPS18B, PCYT1A, KIF14, RNF8, IFITM2, MRPL35, PSMB1, YEATS4, TRMT5, UQCRC2,
CCT6A, TFDP1, NOL11, PPP2CA, DHX36, STRIP1, GPX4, C9orf78, PNN, DPH6, STX18, EEF2KMT, RPL17-C18orf32, MRPL27, PFDN5, PMVK, SARS2, BOP1, SNIP1, TIMM23, MEN1, MIS12, PMM2, RBAK-RBAKDN, TPRKB,
SFSWAP, UXS1, RPAP3, DAP3, NXT1, LSM11, CEP131, RCL1, MRPL23, BARD1, SPATA31A6, BUB1, 729574, NDC1, OPA1, PDPK1, CFAP20, GJA3, DCPS, NGDN, KNL1, SRRM2, ZC3H18, CPSF6, NUDT4,
NOL8, GOLGA6L1, KANSL1, POLRMT, MRPS9, MCMBP, PDCD5, VPS29, NUP58, SCNM1, COX17, GTF3C2, UTP23, GLE1, TAF1D, GLMN, TBL1XR1, PABPC1, SPDYE1, PPRC1, ZNF687, PTDSS1, SLC25A3, PTK2, GSTT2B,
NOL7, ZNF407, RPS27, TSEN2, RAB10, OR5K2, ZNF284, NUMA1, ZNF335, NPIPA1, ALG6, RPRD1B, ZFP69B, MRPL28, URB2, FAM25G, QRSL1, RAB7A, BCLAF1, NOM1, UNC50, CHMP7, SLC3A2, AP2M1, CDC25B,
TAF2, CHCHD1, NPAT, ORC1, RHOQ, TNPO1, CENPC, DCLRE1B, EIF1, OXSM, EXOC4, SNRNP48, MED20, GTF3C3, PPA2, UBA6, UNC45A, OR1J1, SRF, E4F1, NOTCH2NLA, NOPCHAP1, EXOC3, TFAM, PARS2,
ZNG1E, RTF1, MOG, BRD4, LINC03124, CENPE, H2BC13, INTS14, ZNF468, GTF2F2, CUL3, EXOSC3, MRPL22, KANSL2, EIF2S2, TXNRD1, STN1, UQCRQ, SSB, MRPS26, UFL1, MRPL54, HGS, MRPS31, LCE1C,
MRPS10, MGAT1, PPP1CB, GTF2H3, HAUS8, SETDB1, DPM1, ZC3H13, REXO2, PTAR1, TEX10, ANP32E, JUN, INTS2, ELOA3BP, UBE2D3, YTHDF2, WDR48, ORC5, INTS10, DHX9, YTHDC1, MRPL46, ICE1, UBAP1,
COG1, USP37, VPS54, EIF4G1, DCTN4, NAF1, POP1, TTC1, SRP9, TBCE, MORC2, CEP192, CWF19L2, OTOP1, ZCCHC9, LRRC37A3, PIK3R4, UBR5, SDHD, MRPL55, TRIM37, KRTAP5-7, VEZT, MRPL17, ACIN1,
CCP110, SLC33A1, NDUFB4, BIRC6, PSMF1, NOLC1, TRIT1, UQCRFS1, VRK1, SRPRA, TKT, NDUFAF8, SEPHS2, PI4KB, NUP107, OGDH, TSC22D2, TWNK, SMC6, DOHH, PCM1, PRDM10, LENG1, CCNC, UTP25,
CFDP1, USP39, ARID4B, ALG1L1P, HMGN2, UTP11, MRPS27, ACTR5, CCND1, MYADM, H2AC20, MRPL36, NUP153, EMC4, PYM1, NRDC, NMT1, COG8, TAF12, DDX46, E2F3, RABIF, THAP12, SRSF10, CCT7,
ALG12, BRCA2, MRPS35, TERF1, SKP2, UQCRC1, SEC61B, MRPL24, INTS15, SUGT1, ARF1, TRMT10C, TICAM2, ATP6V1C1, ZFP90, SDHC, H2AC4, FOSL1, UGP2, EXOC1, LSM12, GAK, ZWINT, GTF3C4, PSMD12,
PPIE, TUBGCP6, WDR83, USP7, MEAF6, GEMIN7, EIF4E2, MRPL40, CAD, CSNK1A1, ZNG1C, ZRANB2, WDR73, ARGFX, POT1, MAX, EFR3A, MRPL48, TADA3, SETD5, EIF3L, HAMP, YME1L1, SLC35B2, BUD13,
DICER1, EPC2, SLBP, COQ4, PEX26, WAC, TAF4, RRP9, CBLL1, MRPL2, NPM1, LOC7795, MRPS18A, SRRT, CTC1, RNF40, MYH9, TRMT61A, METTL17, MTRNR2L8, H2BC6, OR2T3, NELFCD, NDUFA6, DNM1L,
PSMG1, RUMY2, FAF2, DNAJC9, NBPF3, EDC4, MTG1, COX5B, ZW10, PNO1, ZNF382, NDUFB3, NDUFS2, ZNHIT6, CTU1, TTF2, KRTAP4-2, ERCC4, XYLT2, MRPL37, FOXM1, KRT10, MRPL32, TFB2M, SSBP1,
GANAB, NUP35, TIMM17A, DDX28, CAND1, YAE1, LSM10, SUMO2, SAMM50, SMC5, CDK6, FAM32A, PSMC4, KLC2, ACTR3, SLC39A10, WDR33, E2F6, MRPS25, RICTOR, OR1E2, RANBP2, ACACA, SRPRB, SETD2,
FOXL2, MSRB1, IER3IP1, C1QBP, TOMM70, TIMCC, RINT1, GGT1, NDUFB10, RPP38, GTPBP10, PSMD8, PABIR1, LIN52, PPIAL4D, NBPF11, DLG1, LIMS1, ABHD17A, PITRM1, MCL1, ZNF593, HLA-C, RPUSD3, SINHCAF,
VPS72, SCYL1, GTF2H2, DCTN1, MTMR3, STAT5A, FTSJ3, ARPC2, C1QTNF4, WARS2, MAPRE1, CYB5R4, TM2D1, STON1-GTF2A1L, SLC9B1, CCND3, ATL2, ITGB5, BRCA1, PAK2, ZMYND8, NSL1, CXXC1, CERS2, CYC1,
MIMS1, CBX1, PSME1, INTS8, VPS52, FASTKD5, EXOC5, EXOC7, NAA20, PNISR, ANKRD36, EEF1B2, FGF10, POLG2, AHCYL1, TIMM29, HAX1, RPL29, VCPIP1, NDUFA2, PET117, HNRNPA2B1, NASP, HSD17B12, CNN2,
COX6C, RNASEH2C, BRAT1, FBXO11, TRMT6, RPL13A, CCDC9, ZNF254, DHFR, DET1, MRPL13, TFRC, DIDO1, PEX1, BNIP1, ZNHIT1, RNF14, CAP1, NDUFS1, TBP, ISG20L2, ORC4, GALP, MANF, DOLPP1,
CTDNEP1, ADRM1, NSMCE3, COPS9, SGF29, BAP1, PHF23, ZNF253, ELOC, CEP152, GAR1, TAF3, MRM3, GIGYF2, NDUFS3, NSUN4, PPIL1, GATC, RFC4, GET4, TAF1A, B3GALT6, AAAS, NCKAP1, SPRR2G,
NDUFA11, ZNF442, EDAR, PDE4DIP, DDX39B, VPS16, FZR1, JMJD6, DHX38, TMEM82, UQCC1, TPP2, SLC1A5, SEC62, NDUFA10, SAP130, PPY, NPB, DDX21, CYP2A13, KAT7, RPUSD4, TM2D2, TWF1, DHX29,
WDR46, FIP1L1, MRPL44, HMGB1, CD2BP2, ADAT3, DNTTIP2, ZSCAN20, RPL30, LRRC57, PDCL, AGAP5, NUCLEOLIN, ENSA, EXOSC9, SUCLG1, SYT1, RELA, POP4, COG6, MAPKAP1, RPS19BP1, RBX1, CADM4, UBE2C,
PISD, ANLN, PRKRA, POU5F1B, H2AC12, ALYREF, POLG, MRPS18C, DLG5, SLC4A5, RIF1, UMPS, ABCG1, DHX16, TSFM, DDX19A, MRPL50, GRSF1, LAMTOR1, G3BP1, INTS13, TSC2, ATRIP, NDUFA8, ACTG1,
SURF6, COX5A, MRPL3, PSD4, CDK8, SULT1E1, BCS1L, RRAGA, CRIPTO, PTCD1, YY1, EXT2, KIF2C, MRPL1, ZBTB7A, MST1, PRKAR1A, OR7D4, SLC4A7, ASB4, RELB, SAMHD1, HERC2, USP1, CNOT2,
NOS1AP, CTBP2, MZT1, H2BC21, DPY19L2, RAC3, DPM3, CHD1, ERAL1, CHTOP, MRPS28, GEMIN2, SDC1, NOSIP, OR2M3, ANAPC10, FRG2, COG7, TRIM49C, NPEPPS, AATF, DDX17, UQCRB, EXOSC1, SEC23A,
PIP5K1A, PPIA, UBXN4, TSLIG1, TIPARP, TNS3, RNF168, ELOF1, TMEM167A, NME6, HOXC10, LIAS, OR2T4, WBP1, CTNNB1, CYFIP1, NSMCE2, SSBP3, PPP1CA, SP1, DERL2, PRCC, MRPL19, H4C15, HOXD13,
MICOS10, HNRNPR, COQ7, MYBL2, MYO1H, MON2, RBM15, ZEB1, COA6, TNNT2, CWC27, PHF12, ZNF14, HCRTR1, NDUFB6, RRAGC, DDA1, CAMLG, MRM2, BTBD9, SRSF6, CEP68, IYD, XPOT, MRPL51,
USE1, EPN3, ESPN, MYCBP, ELAVL1, RNF123, HUS1, ABHD11, NUDCD3, H2BC14, NDUFAF7, TEAD3, MARK2, ZNF816-ZNF321P, ITGB7, KATNB1, DNLZ, MRPL47, NDUFAF3, EMC2, MKNK1, NR2C2AP, MTX2, MOGS, ATP6V0D1,
TEDC1, HSPA8, OR7A17, SLC20A1, CCDC6, SYVN1, NCOR1, NAA30, ATP5MG, BRK1, DHODH, RAPGEF1, RPL41, DLST, BRD8, STT3A, RAD1, SPDYE2, FGFR1, HSF1, TMEM127, MRPS2, COA5, IFT70A, SACK1H,
NFRKB, HS6ST1, DARS2, RNF25, BTF3, BPTF, KPNA6, TVP23C, GOLGA8R, RAB18, FOXD4L6, DDX19B, DSCR4, NELFE, TTC14, GABPA, AKR7A3, MCRS1, MINDY1, MCAT, NBEAL1, THOC6, CHRND, PRKCE, KRT8,
MRPL30, TADA2A, TCERG1, MAPK14, TMED8, FAM133B, COX10, SLC25A48, UTP6, LIG1, SMG8, ATP5PF, GGN, JOSD1, C19orf67, TEPSIN, NDUFB8, PIGH, DLD, H2BC4, STRN, PPP2R2A, TBC1D3B, GFPT1, USP10,
BHMT2, GOLGA8N, CDC42SE1, ZFC3H1, TEDC2, POGZ, UBE2S, ARID2, SPTLC1, CLCC1, PEX6, LTB4R2, OR7A10, HNRNPCL1, PRUNE1, AP1G1, RGP1, CARS2, SEC16A, SLC7A8, EAPP, ZNF763, SPTSSA, SUPT4H1, EPOP,
EXOC8, CFD, RPL36AL, RFWD3, INO80, CHTF18, LPA, RSU1, TRAF6, PTBP1, CNOT1, DDTL, DHX30, MAD2L1BP, TMEM184A, ASH2L, GPAT2, TMED10, C1D, RCOR1, PRRC2A, TOR2A, MED19, CWC25, WBP4,
OR11H1, DYNLL1, PARN, DPH5, STIMATE-MUSTN1, COMT, MECR, FSAF1, ALG5, HNRNPA1L2, TIMM22, CPOX, NDUFS8, MTERF4, CLSPN, RBM4, ACTR1B, CIT, KRT79, PC, SP3, USP19, ZNF622, MAFK, PLGLB2,
ZNRD2, GPR17, TM9SF2, RNASEH2A, ZNF629, TROAP, TFB1M, ETFB, PPIAL4G, NDUFAF1, SUDS3, DPY30, COX15, PALB2, FNDC3B, RHEB, CMKLR1, CPAP, UQCR10, SHLD1, ELOVL1, DPPA5, APC, RNF20, PRR22,
NFYA, PTTG1, HMGA1, TP53BP1, WDR24, S100A2, RMND1, ACSL3, SDHB, TMEM165, RAB11A, ESCO2, CENPL, ACOT12, SNRPA, THAP7, CASZ1, COX6A1, NCOA5, KGD4, EIF3J, PCNT, ALG9, PSG6, KMT2B,
NDUFB7, PEX10, PKN2, ARMC6, STT3B, TUBA1A, STK40, NARS2, TLE3, FDPS, DRD5, CEACAM6, CSDE1, OR6F1, CNOT9, CEACAM5, CRACD, BET1, DRAP1, MTRNR2L1, ARL4D, WDR36, MPHOSPH8, ING3, PDK2,
CDRT15P3, BRD2, PHACTR4, UPF3A, SFR1, CPNE7, ZNF24, CENPO, FNBP4, RNF115, PPHLN1, INO80B, CHD8, CENPX, RER1, LIN9, OR2T29, ARID3A

Screen: Cell-essential genes in LXF 289
To identify gene hits at an FDR < 0.05, ORCS estimated FDRs for the CERES Avana dataset using customized gold-standard positive and negative sets of genes. The custom positive set included genes essential in at least 90% of cell lines in both the CERES Avana dataset (PMID:29083409) and the 10 lines included in Bertomeu et al. (PMID:29038160). The custom negative set included genes essential in zero cell lines from one of the two datasets and in <=10% of the other dataset.
Cells: LXF 289 (Lung Cancer Cell Line)
Setup: Timecourse, 21 Days
Phenotype: cell proliferation
